Gene list: Indobufen
Species: Homo sapiens
Database: Enrichr library LINCS L1000 Chem Pert Consensus Sigs
Set type: genes differentially expressed after treatment with a drug or compound
Resource: https://maayanlab.cloud/sigcom-lincs/#/Download

Up-regulated or higher (248):
ABCC4, ABCC5, ABHD6, ACAT1, ACSM3, ACVR1B, ADD3, ADGRE2, ADGRG2, ADRB2, AMIGO2, ANKMY2, ANXA10, ANXA4, AQP3, ARG2, ARNT2, ARPC1B, ASRGL1, ATP5MC2, AXL, BAD, BCHE, BID, BLNK,
BPHL, C2CD5, CALD1, CARD10, CARMIL1, CASP2, CBX1, CCL5, CCNB1, CD1E, CDC25C, CDC45, CEBPA, CHEK2, CHMP4A, CHN1, CKB, CNPY3, COBLL1, COL4A3, COL6A2, CP, CRISPLD2, CSRP1, CST1,
CTBP2, CTDSPL, CYB5R3, CYCS, CYP4B1, DACH1, DAXX, DDX39A, DEGS1, ECI2, EFHC1, EGR1, EIF5A, EMP3, EPCAM, ESRP2, EXPH5, F5, FA2H, FAM149A, FBLN1, FDX1, FGB, FGFR2, FGFR3,
FKBP4, FRAT2, FTH1, FXYD2, FZD5, GALNS, GNA11, GPRC5A, GPRC5C, GPX1, GRB14, GSE1, HABP2, HELLS, HLA-DMB, HNRNPH3, HOXA10, HOXC10, HOXC6, HPN, HPRT1, HSPA4, ID1, IFI6, IGF2BP3,
IGFBP1, IGFBP5, IL7R, IMPA2, IPO13, ISOC2, ITGB1, ITGBL1, ITPR3, JMJD6, KIF20A, KIF5B, KMO, LAMA2, LAMB1, LANCL1, LIMCH1, LMO2, LOXL2, LPAR2, LPCAT1, LTB, LTBP3, LY6E, MAF,
MAFB, MAGEA3, MAPKAPK3, MFAP4, MIOS, MNS1, MT1E, MT1F, MT1G, MT1H, MT1X, MYLK, NADK, NAXD, NBEA, NDC80, NDRG1, NEK2, NEMP1, NFATC4, NGRN, NINL, NPDC1, NPL, NPTX2,
NUDC, NUDT1, NUP107, NUP62CL, NUP85, NUSAP1, NVL, OIP5, ORC1, P3H2, P4HTM, PAN2, PBLD, PCDH17, PCSK6, PDE10A, PENK, PFKM, PFKP, PGAM1, PHF10, PHF20, PIK3C2B, PIMREG, PLA2G4A,
PLAAT3, PLEKHA5, PLK1, PLXNB2, PON3, PPM1H, PPP1R3C, PPP2R3C, PRIM1, PRKCB, PRR13, PTCH1, PVALB, PXN, RAB20, RAB21, RACGAP1, RBM47, RERE, RETREG1, RXRA, SCUBE2, SDC4, SEMA3C, SEPHS1,
SGK1, SHCBP1, SHTN1, SLC16A5, SLC20A1, SLC29A1, SLC3A1, SLC7A8, SLCO1B3, SLIT2, SNX13, SPC25, SPINK1, SPON2, ST6GAL1, STC1, STK39, SULT1C2, SULT1E1, SUV39H1, TACC3, TAX1BP3, TBC1D30, TESK1, TFPI2,
TLE2, TM9SF3, TMC5, TMPRSS3, TMT1A, TNNT1, TNS3, TOX3, TPM2, TRAPPC3, TRIM8, TSPAN4, TULP3, UAP1, UBE2G2, UBE2S, UPF3A, VEGFB, YME1L1, ZNF395, ZNF544, ZNF551, ZNF586

Down-regulated or lower (246):
CCDC6, CXCL10, MYB, APOD, RFTN1, ZMAT3, TICAM1, TRPV2, CLDN10, DOCK2, CYP1A1, FAM3C, OLFML2A, NAMPT, PSTPIP2, EMP1, RCAN1, KLK7, LRRC8D, GLS, HP, ELOVL5, IL36G, PYCARD, ARMCX1,
PXDN, TSPAN7, FEZ1, MAGEH1, RUBCNL, LSM5, ATP8A1, OXTR, EDEM3, CLCA1, WASHC4, PGGHG, SATB2, MKNK1, GBP1, CGRRF1, SPRR2B, CXCL12, MSRB1, SPON1, KANK1, APOC2, LTF, KRT16, TPD52L1,
CHAC1, HEBP2, KRT14, SPTSSA, RAPGEF2, STK38L, SPRY2, JAG1, LMCD1, CNIH1, REG1B, BAALC, LCN2, CHPT1, SLC2A5, F3, TP53I3, RPS6KA3, CCND2, KRT6A, ATP11B, CD69, PLCB1, KRT6B, DSG3,
OLFM4, GGH, GCLM, BEX4, LRRN3, RPL26, RPL36, DEFB4A, FMOD, KLK6, CELF2, ELL2, PADI2, DEPP1, FGFBP1, MAMLD1, CD177, RHOH, RGS4, ATP10B, RNASE3, SPATS2L, PLP1, LYN, CNN3,
LPL, PLIN1, AGT, LYPD3, CEMIP, PLA2G2A, KLK11, IKZF1, SPRR1A, KLK8, CXCL2, CD53, NTRK2, CNOT4, CASP10, ASCL1, NRCAM, PEA15, CHL1, CREB3L1, B4GALT6, RBP4, IRS2, GYPC, SCRG1,
TCEAL1, TM4SF1, MFAP5, RPS27L, CIAO3, CYP1B1, RAB11FIP1, DHRS2, RPS8, ALOX5AP, GMFG, ARPP19, SERPINA1, ATF3, SRGN, TAGLN3, CHD7, ELMO1, NID2, TNC, S100A12, FABP4, DHCR7, PLAC8, APBB2,
VLDLR, VSNL1, KRT15, TYMS, DUOX2, STAT5A, FZD6, REV3L, LCP1, GJA1, GAPDH, SNRPD2, PCNA, HLA-A, KHDRBS3, DYRK3, CYB5R2, SUB1, TMOD1, LMO4, AZGP1, EFNB2, RPS17, S100A8, TMEM100,
DMD, HNMT, MMP8, SMAD1, SPINK2, TIPARP, TCN1, IER3, TNFSF4, KLK5, LIPG, IKBKE, AIM2, STXBP3, SAMD4A, RBP1, GREB1, CTSG, SPRR3, TFF3, MREG, PMP2, UBB, PRKAR2B, OPN3,
LXN, GABRP, RAB6B, TIMP4, SLC5A6, KLK10, PCK1, HDGFL3, LAPTM5, NES, CD38, CD200, GPATCH8, S100A7, WIF1, SLC15A2, IVL, CXCL8, CHI3L2, DUSP5, PLAT, NMB, HOPX, ACKR3, SST,
STX12, TRAF3IP2, SOX10, FAM107A, KRT23, PELI1, SCARA3, E2F2, TACC1, RHOB, SPRR1B, SELL, DUSP6, A2M, NMD3, TMOD3, S100A9, ITM2A, GPER1, PTPRE, FABP7
